Set: Alpha-Naphthoflavone-80 mg/kg in CMC-Rat-Liver-5d
Species: Rattus norvegicus
Database: Enrichr library DrugMatrix
Set type: genes differentially expressed in rat or human cells and tissues after a compound
Resource: https://ntp.niehs.nih.gov/drugmatrix/

Up-regulated or higher (288):
Abcf1, Abhd14b, Abhd2, Acaa1b, Acadl, Acadm, Acads, Acadvl, Acat1, Acbd6, Acox1, Acox2, Acp2, Acsl4, Acsm2, Actl6a, Adamtsl4, Adh1c, Adi1, Adra2b, Adtrp, Auh, Aig1, Ak2, Akr1c14,
Akr1d1, Alad, Alas2, Alcam, Aldh3a2, Aox1, ARD1, Arf4, Asgr2, Atp5mc2, Atp5mc3, Atp6ap2, Atp6v1a, Atp6v1c1, Atp6v1h, Babam2, Banf1, Bet1, Bpnt1, Btf3, C1qbp, Cast, Cavin3, Ccdc47, Cdc50a,
Cdip1, Cept1, Ces1c, Ces1e, Chpt1, Ciapin1, Cidea, Cisd1, Cltc, Clu, Cmpk1, Cnot8, Cox19, Cp, Cpt1a, Cpt2, Crot, Ctsd, Cul3, Cxcl12, Cyb5a, Cycs, Cyp1a1, Cyp1a2, Cyp2a2,
Cyp2c6, Cyp2e1, Cyp8b1, Dars1, Ddx1, Decr1, Degs1, Dhrs1, Dmac1, Dpyd, Dram2, Dus1l, Eci3, Eef2, Ehhadh, Ei24, Eif4g2, Eif5, Emc3, Enpp2, Ephx2, Esd, Etf1, F5, Fabp2,
Fabp7, Fbp1, Fbxo9, Fcgrt, Fech, Fetub, Fmo5, Fth1, G0s2, G6pc1, Gabarap, Gc, Gfm1, Gjb1, Gk, Glul, Glyatl2, Gne, Gsap, Gsta3, Gstt3, Gtf2b, Guk1, Gys2, Hacl1,
Hadh, Hadhb, Higd2a, Hikeshi, Hmga2, Hpn, Hprt1, Hsd17b2, Hsd17b6, Hspa8, Ibsp, Immt, Irf9, Isca2, Jade1, Jagn1, Kctd6, Kgd4, Klkb1, Lage3, Lamp2, Lcat, Ldha, Ldhal1, Lgals8,
LOC120102456, LOC366772, Marchf6, Mat2b, Mdh2, Mgmt, Mmp2, Mrfap1, Mrpl15, Mrpl16, Mrpl30, Mrps7, Mst1, Mtarc1, Mtch2, Mterf4, Myh9, Napa, Ndufa3, Ndufa5, Nedd4, Nfe2l2, Nit1, Nlrp6, Nploc4,
Nqo1, Nrbp2, Nudt21, Nudt7, Orm1, Pacc1, Pah, Parl, Pbld1, Pck1, Pemt, Pex11a, Pex5, Pgam1, Pgrmc1, Plaa, Pmpca, Pnpla2, Pon1, Pon2, Ppcs, Ppp4r3a, Prph, Prps1, Psma1,
Psma4, Psma5, Psma6, Psmb3, Psmb7, Psmc1, Psmc2, Psmc4, Psmd12, Psmd13, Psmd2, Psmd3, Psmd4, Psmd6, Psme1, Psme4, Ptpn21, Pttg1ip, Puf60, Pum3, Pxmp4, Rab11a, Rad23b, Rbis, Rdh16,
Reep6, Retsat, RGD1564906, RGD1565889, Rheb, Rnasek, Rps3a, Rpsa, Sar1b, Sars1, Sc5d, Scn4a, Sdc2, Sdf4, Selenop, Serpina10, Serpind1, Sert1, Slc10a1, Slc16a1, Slc22a1, Slc25a30, Slc26a8, Slc27a2, Slc4a4,
Slc6a13, Slco1a1, Smpd1, Snx3, Snx5, Srsf5, Stmp1, Sub1, Sult2a1, Tacr1, Tbce, Tcp1, Tcp11l2, Timm21, Tmem11, Tmem14c, Tmem176a, Tmem205, Tprg1l, Trappc1, Tsen34, Tspan12, Ttn, Txn1, Txnip,
Ubqln1, UGT1A6, Urah, Urod, Uso1, Usp14, Usp18, Usp5, Vdac2, Vnn1, Wbp2, Zfand6, Zwint

Down-regulated or lower (312):
Abcc2, Cxxc5, Ctsc, Ankrd13c, Rpl29, Agt, Nlgn2, Slc38a2, Tsku, Itih4, Cpb2, Atp5mf, Rida, Gstm1, Rps19, Ssr3, Fam120a, Spp2, Pdia3, Tst, Rps17, Stbd1, Dgat2, Dhtkd1, Crem,
Pmvk, Gamt, Trir, Ubl3, Dexi, Fabp1, Mrps5, Mrpl41, Notch2, Acss2, Akap4, Secisbp2l, Yipf1, Pgap6, Fdft1, Rnaset2, Os9, Popdc2, Akap17a, Sec22b, Ccl6, Stt3b, Gck, Rpl10a, Sdf2l1,
Tram1, Mif, Pnp, Serpina3c, Tfrc, Sparc, Gbe1, Tubb4b, Parp16, Slc37a4, Clk4, Glod5, Rps11, Ssr2, Msmo1, Nupr1, Dmgdh, Ftcd, Pgk1, Srd5a1, Sult1a1, Insig2, Ethe1, Cldn3, Kdelr2,
Rpl12, Ifrd1, Shmt2, Pdia4, Cpq, Tubb5, HSD3B, Tsc22d1, Apcs, Igfbp2, Pnrc1, Atosa, Idi1, Mgat4b, Ca3, Rps15, Apoa5, Rnase4, Ddc, Stard10, Sod1, Atp5mc1, Serpina3n, Vkorc1, C2,
Cideb, Sult1e1, Erp29, Csrp1, Map2k5, C13h1orf115, Hnrnpm, Tmem150a, Tagln2, Havcr1, Use1, Itih3, Ptgr1, Tmem50a, Akr7a3, Tbca, Stmn1, Ndufs2, Carhsp1, Stac3, Arap1, C3, Cpn1, Phb2, Dnajc9,
Bmal1, Cyp2c22, Cxcl9, Tmem256, Prodh1, Sephs2, Rpl6, Slc2a2, Serping1, SULT1C1, Col18a1, Zfp36l1, Baat, Rps6, Col4a1, P4hb, C1qa, Tpt1, Apoe, Ppp1r3c, Tmbim6, Nsdhl, Rps20, Alb, Rarres2,
Wfdc2, Minpp1, Cd302, Cyp7a1, Tmed2, Gclm, Cpeb4, Mxd4, Bckdhb, Gsta2, Canx, Zfp354a, Pxmp2, Cfi, Rpl23, RGD1561181, Comt, Cops6, Diaph1, Ebp, Herpud1, Cyp3a9, Cdo1, Manf, Btg2,
Atp1b1, Klf6, Acta2, Atp5f1a, Azgp1, Cyp4f6, Litaf, Rpl39, Nme2, Otc, Gars1, Sds, Enpp3, Ndufv2, Serp1, Apoc1, Selenbp1, Sdhb, Tat, Ugp2, RGD1565157, F10, Hhex, Nrep, Pigr,
Cyp2c11, Dab2ip, Tmem97, Plg, Gchfr, Inmt, Rps10, Apoa1, Atf3, Hmgn1, Nfib, Icam1, Abat, Arhgef19, Prodh2, Smad5, Ebpl, Avpr1a, Fgb, Vegfa, Mgst1, Ndufb8, Lamtor4, Dio1, Cyp3a23-3a1,
Fads1, Pdlim1, Mvd, Mbl1, LOC679725, Cox7b, Ephx1, Tardbp, Hp, Adora3, Cyp3a18, Tmem53, Akr1a1, Bkgd, Hspa5, Cops9, Tmed9, Mpc1, Acsl3, Hrg, Znrf1, Prkd3, Lipc, Mtarc2, Uqcrh,
Gls2, Khk, Abcc6, Nherf1, Prdx4, Sigmar1, Wbp1l, Dnajc3, C1qc, Spcs3, Atp5f1c, Cdc42ep4, RT1-Da, Maob, Arl8b, Rpl32, Ttc13, Cyp51, Echs1, Irf2bpl, Rps8, Uox, Gckr, Pts, Phlda3,
Gnmt, Vtn, Cdh17, Acy1, Tsc22d3, Rbp1, Dcxr, Tgoln2, Fasn, Hnrnpk, Abcb11, LOC685548, Mrps35, Slc66a2, Rpl10, Cib1, Csad, Kynu, Mpnd, Pyroxd2, Fcna, Upb1, Hmgcr, Magt1, Serpina3m,
Ctsf, Apoa2, Creld2, Ang, C9, Cdc42, Cd74, Acly, Cdh1, Fmo3, Rdh7, Cth
